# NOTCH1 Reactivation  (WASHOUT - 2 Hours) human GSE29544 sample 2567

Organism: Homo sapiens
Source: Enrichr library Gene Perturbations from GEO
Set type: genes differentially expressed after knockdown, knockout, mutation or overexpression of the named gene
Resource: http://www.ncbi.nlm.nih.gov/geo/

Up-regulated or higher (228):
GAL3ST3, PRPH, MISP, MIR3936HG, HLA-G, TMEM158, ATXN8OS, GPR21, LOC100505711, HOXC8, TSLIG3C, HDGFL1, MT-ATP6, MFAP2, TUBB4A, PKD2L1, FAM50B, DRC1, PRKCH, C1R, PHLDA3, BCL7C, PSORS1C2, FOSB, INKA2-AS1,
DANCR, ZNF619, MIF, VIPR1, CTF1, CD27, CCNP, KRTAP4-8, IL2RB, RHEX, MT-CO1, TOX2, LOC100133089, ISCU, NRARP, ECEL1, TESK2, TIMP1, CA14, RBM18, MAMLD1, LRRC32, UBB, LOC219688, KLF10,
LARGE2, BIK, SH2B2, UBE2NL, ANO7, POFUT4, CATSPER1, VGLL2, LINC00520, RPL26, MT1E, B3GNT3, GRPR, CD40LG, ERVV-1, PLCD1, NPHS2, CHL1-AS2, PAMR1, CTRB2, IER5, UTS2R, LRRC52, TREM2, CMTM5,
KDM5B, CBX4, ANKRD20A3P, CASC23, TMEM190, LOC100129098, NECAB2, LOC100506870, CCR5, AQP9, RAB3IL1, EMC6, S100A16, APCDD1, PTGER4, LOC101929268, LDHAL6A, TCEAL9, KCNJ2, LOC100288009, CEACAM19, ZC3H12A, LOC285638, ANGPT4, HES4,
GTF3A, NEURL3, UBL4B, RPL18AP3, BMP15, LOC100509639, BEX2, RAB4A, KCNN1, ATP12A, TECTB, LOC100506858, PCDHGB5, TSC22D3, LOC101928435, C19orf84, SLIRP-OT1, LAX1, IRF7, PRNP, LRRC43, MYOC, CNR2, SCAND1, VASP,
ZFP36, PLEK2, TMC2, SPR, TUBB6, ARHGEF3, PDP2, CAV3, LUZP4, ADIRF-AS1, OR4D2, SPATA31D1, VPS37B, FNDC4, SERPINE1, TPSG1, POM121L12, STAC, HES5, OR51I2, GYPC, HEY1, ZNF791, NKX2-5, BCKDHA,
CTNNBIP1, LYSMD2, ADCY6, LINC01342, LOC285812, PDCD1, PCOLCE-AS1, LOC100129447, PRR7, ADORA2B, ZBED3, SCG2, SNORA71B, DDB1, HBA1, MYOD1, TENT5C, FRMPD3, TRIOBP, CILP, SH3BP1, SNHG6, BLOC1S4, SNORD89, IER3,
MRGPRF-AS1, PPP1R15A, ID1, PABPC1L2B, STX1B, ECI1, LOC284939, DBH-AS1, TMEM95, FOS, CAPNS2, RGS3, SLC5A8, PCDHGA9, SLC5A5, NMUR2, RIPK3, CHCHD1, COL23A1, PTTG3P, SHC1P1, ICOS, CCM2L, ZFP3, EFNA1,
ART5, IGLV3-19, SETP4, FXYD3, LOC153811, EGR3, YOD1, ATG2A, FOLR1, MLPH, ASB12, SUMO4, SPRR4, GFOD1, LOC284933, CCL14, TMEM192, LINC00865, GSTM5, ZNF598, SLC6A17, LOC101929478, DUSP2, NAB2, ABHD17A,
SPATA31H1, TRIM44, SNHG4

Down-regulated or lower (372):
A1BG-AS1, ABCA17P, ACKR4, ACTR3BP2, ACVR2B-AS1, ADGRL4, ADRA2A, ADSS2, ALDOAP2, ALPL, ANKRD12, ANKRD19P, ANKRD20A5P, ANKRD20A9P, ANKRD30B, ANKRD36, ANKRD36B, AP5B1, APELA, ARL15, ARRDC3, AS3MT, ASPM, ATP6V0E1, ATP9A,
B3GNT9, BAZ1B, BBS2, BLNK, C10orf126, C10orf95-AS1, C15orf32, C19orf44, C20ORF66, CATR1, CCDC144BP, CCDC18, CCDC39, CCR6, CD302, CDR1, CIPC, COXFA4L3, CPAP, CREG2, CRYBG1, CRYBG3, CT45A1, CT45A3, CXCL3,
CYP4Z1, DAPK1, DDX6, DEFB105A, DEFB108B, DEFB122, DEMA1, DENND2D, DFFB, DICER1-AS1, DKFZP586B0319, DNAI7, DNASE1, DNTT, DPPA2, DPPA3, DPY19L1P1, DSC1, DSPP, EEF1D, EIF3C, EMC7, EME2, ENTPD1-AS1, EP300,
EP300-AS1, EPR1, ERC2-IT1, ERVW-1, ESCO1, EXD1, FAM111B, FAM174B, FEM1A, FGF20, FGF7, FKBP9, FLJ11292, FLJ36840, FLJ36848, FLJ38773, FNBP1L, FRRS1, FRY-AS1, GABPB1-AS1, GADL1, GAFA3, GAGE1, GAGE8, GAN,
GCSAML, GHET1, GLCE, GLI4, GNGT1, GNRHR2, GOLGA8A, GPAT3, GPR65, GRB14, GRM3, GUSBP2, H1-10, H1-3, H1-4, H1-5, H2AC18, H3C11, HENMT1, HHCM, HMMR-AS1, HSDL1, HTR2B, HTRA4, ICMT-DT,
IDI2-AS1, IFI44, IK, IL10RB-DT, INTS2, JAG1, JPX, KANSL1-AS1, KIAA0087, KRTAP19-3, LECT2, LENG8, LIN28B, LINC00102, LINC00113, LINC00276, LINC00328, LINC00342, LINC00550, LINC00566, LINC00597, LINC00607, LINC00623, LINC00624, LINC00662,
LINC00664, LINC00862, LINC00895, LINC00937, LINC00954, LINC01085, LINC01091, LINC01333, LINC01393, LINC02076, LINC02603, LOC100093631, LOC100128868, LOC100129917, LOC100130429, LOC100130911, LOC100132356, LOC100134822, LOC100287590, LOC100288320, LOC100288438, LOC100288693, LOC100288745, LOC100288985, LOC100289550,
LOC100505709, LOC100506083, LOC100506201, LOC100506234, LOC100506245, LOC100506395, LOC100506497, LOC100506718, LOC100506767, LOC100506828, LOC100507168, LOC100507273, LOC100507328, LOC100507375, LOC100507424, LOC100507557, LOC100507564, LOC100508426, LOC100508591, LOC100509558, LOC100509683, LOC100510697, LOC100996255, LOC100996286, LOC101926996,
LOC101927164, LOC101927358, LOC101927539, LOC101927648, LOC101927709, LOC101927770, LOC101928052, LOC101928386, LOC101929497, LOC102659288, LOC149401, LOC151878, LOC158434, LOC283588, LOC283861, LOC283922, LOC284244, LOC285178, LOC286272, LOC441259, LOC642236, LOC648556, LOC653513, LOC729580, LOC729978,
LPAR4, LRGUK, LRP11, LRRC17, LRRC37A, LRRK2, LSM14B, LTN1, LY96, LYSMD1, MAGI2-IT1, MALAT1, MAP1B, MATN2, MGC12488, MGC70870, MIF-AS1, MINAR1, MIR214, MIS18BP1, MIX23, MRPL45P2, MRPL52, MSS51, MT-ND6,
MTM1, MTPN, MYRFL, NAIP, NANOG, NBEAP1, NEIL2, NEMP2, NIPAL1, NRN1, OARD1, OLMALINC, ORF1, OTX2-AS1, OXTR, P2RY14, PA2G4P4, PANK2, PAQR7, PAXIP1-AS2, PCAT18, PCMTD2, PDXDC2P, PEG3-AS1, PHLPP1,
PI4K2B, PIWIL1, PKD1L1-AS1, PLCG1-AS1, PLGLA, PLGLB1, PLGLB2, PMCH, PMS2P4, POGLUT3, POLI, POTEM, POU6F2, PPP3R1, PRDM13, PRO1804, PRRC2C, PRTFDC1, PSMC3IP, QRICH1, RAD51L3-RFFL, RAG1, RGPD1, RGPD2, RGPD6,
RNASE6, RPLP2, RPS2P45, RSPH10B2, RTL6, RUSC1-AS1, SCG5, SCN3A, SELL, SEPTIN7P9, SHISA2, SIRPB2, SLC14A1, SLC24A5, SLC9B1, SLX4IP, SMG1, SMIM17, SNHG20, SNORA66, SNORD114-3, SNORD8, SPANXB1, SSBP3-AS1, ST20,
STAP1, SUDS3, SUN3, SYCP1, SYNC, TECRL, TIGD6, TIMM8A, TLK1, TM6SF1, TMEM101, TMEM150C, TMEM200B, TMEM212, TMEM91, TP53TG3B, TPTE, TRAM2-AS1, TRPV1, TTTY1, TXN, UBE4B, UGT1A8, UGT2B28, UNC5CL,
USP37, VANGL2, WASHC4, WDR64, WHAMM, XRCC2, ZBED6, ZDHHC23, ZFP14, ZNF141, ZNF479, ZNF490, ZNF519, ZNF521, ZNF528, ZNF532, ZNF616, ZNF675, ZNF788P, ZNF808, ZNF816, ZNF836

Study: GSE29544
